# BC-32-DI69_0.01uM

Organism: Homo sapiens
Source: Harmonizome dataset NIBR DRUG-seq U2OS MoA Box Gene Expression Profiles
Set type: drug perturbation
Association: gene-drug perturbation associations by differential expression of gene following drug perturbation
Measurement: gene expression by RNA-seq

Dose=0.01uM, 7-(4-Chlorophenyl)-6-isopropyl-2,3-dihydro-1H-1-aza-4,5-dioxa-phenanthren-8-one targeting TRPV1 (Novartis, 16749811)

Increased expression (16):
- RPS29 (ribosomal protein S29)
- RPL38 (ribosomal protein L38)
- NDUFA11 (NADH:ubiquinone oxidoreductase subunit A11)
- RPL7A (ribosomal protein L7a)
- UQCR10 (ubiquinol-cytochrome c reductase, complex III subunit X)
- RPS27 (ribosomal protein S27)
- MYL2 (myosin light chain 2)
- RPLP2 (ribosomal protein lateral stalk subunit P2)
- ROMO1 (reactive oxygen species modulator 1)
- RPL35A (ribosomal protein L35a)
- S100A6 (S100 calcium binding protein A6)
- RPS21 (ribosomal protein S21)
- TMSB10 (thymosin beta 10)
- C19orf33 (chromosome 19 open reading frame 33)
- S100A2 (S100 calcium binding protein A2)
- PSMA2 (proteasome 20S subunit alpha 2)

Decreased expression (5):
PKM, NONO, SOX17, STX16, TUT4

Link: https://pubchem.ncbi.nlm.nih.gov/compound/16749811
